Organism: Homo sapiens
Source: Enrichr library LINCS L1000 CRISPR KO Consensus Sigs
Set type: genes differentially expressed after knockdown, knockout, mutation or overexpression of the named gene
Resource: https://maayanlab.cloud/sigcom-lincs/#/Download

Up-regulated or higher (244):
HPF1, DHCR7, PBX1, CLEC11A, HHEX, KANK2, INSIG1, FIS1, DCXR, DSC1, P4HB, SSBP2, LMNB1, NTS, CEP55, CKS2, RRAGA, COPS4, CNTNAP2, ACAT2, THYN1, BIRC5, SERPINB9, F2R, PPP3CB,
OIP5, ARHGAP19, EAPP, TRMT5, CLU, DNAJA3, MCUB, PFKL, KIF18B, DLGAP5, ELOVL6, GINS2, MCM7, PSMA2, ERCC6L, ANP32E, FLG, ITGB3BP, FCMR, CRIP2, PLS3, NPAT, SAP30, MARCKSL1, KCTD3,
SERPINA1, HAL, TMEM63A, KRT2, PSMC3, HELLS, FANCG, MZB1, NEK2, RFC5, IGF1, GNG11, HADH, MAD2L1, COQ2, LIN28A, SRC, FSTL1, NCAPD3, TMEM204, NPY1R, NUSAP1, NEIL3, LSM5, KIF20A,
NID1, HMGB1, SELL, SCGB1D2, CRLF1, NUP37, CANX, GZMK, FBXO5, EIF3I, POLE2, TM9SF3, NID2, EIF1AY, TMSB15A, SCGB2A2, MS4A3, CIT, GSTM3, CIAO3, LMNB2, CCNA2, KIF4A, LIG1, SPARC,
LTB, CDC45, PBK, CPA3, CRYBG1, BEX1, IKZF1, RANBP1, FTO, ARG1, BUB1, GTSE1, CYB5A, SNRNP40, ID4, BANK1, PLAGL1, ECT2, PRDX2, ASPM, ARL4A, MYO5C, ACTB, GATM, AKR7A3,
IMPDH2, HOXC6, ZBTB18, HSD17B4, FGFR3, XPO7, ANXA5, SUN2, ENOPH1, ZNF217, KDM5D, SOX9, SORD, KYAT3, PUF60, DLK1, CUL4B, KRT1, PSIP1, PTK2, ASF1B, LRIG1, PRIM1, PLPP3, PTTG1,
TOP2A, RPA3, STEAP1, SLC37A4, SERPINE2, THEM6, FASN, MSANTD2, MCM6, CCNF, RMI1, SLC6A8, CCL19, DTL, KIF11, GPSM2, SRSF1, CXCL12, SFRP1, AIDA, PGD, TOX3, AR, PTGER3, TCF3,
CDC20, PRPF4, SPC25, CAAP1, ZDHHC6, TIMELESS, CAV2, ENO1, ERG, FADS2, WASHC4, CTSG, LST1, CDCA8, GBE1, NANOG, PTBP1, PMEL, SUV39H1, AKR7A2, TMEM123, BTK, IMPA2, HMGB2, ALCAM,
PPA2, MYB, SLAMF7, PTP4A2, MYBL1, RPS5, MCM2, EGLN3, DNA2, CENPF, CHMP6, LRCH4, PLEKHF2, CSF2RB, NDC80, RHOB, TMEM106B, FADS1, HMMR, LBR, RPS4Y1, BSPRY, GLDC, HMGB3, CLC,
PLAC8, ELOVL5, ADH5, ALDH7A1, THY1, RUFY3, DCLK1, TMPO, L1TD1, SCD, CDCA4, PGAM1, TNFAIP8, RBM3, NUDT11, PBX3, EVA1B, KIF15, CD99

Down-regulated or lower (244):
ABCC3, ACTA1, ACTG2, ACTN2, ADAMTS1, AHR, AK1, AKAP8, ALOX5AP, AMDHD2, ANXA1, ANXA3, AQP3, ASAP2, ASS1, ATF3, BCAT1, BCHE, BMP2, BMP7, C3, CADM1, CAP2, CARMIL1, CCN3,
CD14, CD163, CD40, CD55, CD74, CDH19, CDKN1A, CEBPB, CES1, CFB, CHGB, CHRNA1, CKM, CLDN7, CLEC5A, CLIC5, CLTB, CNIH3, COG7, COPS7A, CRYAB, CSRP1, CSRP3, CTSB, CTSD,
CXADR, CXCL8, CYP24A1, CYP4B1, DENND1B, DES, DHRS2, DKK1, DKK3, DNAJC2, DST, EDN3, EGFL6, EGR1, EMX2, F3, FABP4, FABP5, FAM114A1, FHL1, FHL2, FN1, FNDC3B, FOLR1, FOSB,
FOSL2, FOXG1, GADD45A, GALNT14, GAP43, GNAS, GPNMB, GPRC5A, GPX3, HBEGF, HEY1, HMOX1, HSPA1A, HSPA2, HSPA6, HSPB1, HSPB8, HSPH1, HTRA1, ID3, IER5, IFI27, IFI44, IFI44L, IFI6,
IFIT1, IFITM1, IL1RAP, IL1RN, IL6, INHBA, ISG15, ISG20, JUNB, KLF5, KLF6, KLHL41, KRT13, KRT19, KRT5, KRT7, L1CAM, LAMB3, LAMC2, LAMP3, LCN2, LIMCH1, LIMS1, LRP4, LYN,
LYPD1, MAGEA12, MAGEA3, MAGEA6, MAP1LC3B, MECOM, MEIS1, MET, MGLL, MICAL2, MLLT11, MSLN, MSRB2, MT1M, MVP, MX1, MXRA5, MYBPC1, MYC, MYL1, MYL2, MYOT, NDRG4, NEFM, NEU1,
NFE2L1, NLRP2, NR3C1, NR4A2, NRCAM, NUAK1, OSBPL10, PAM, PARD3, PARP12, PELI1, PIEZO2, PIGP, PLAUR, PLLP, PMAIP1, POLD4, POLR2I, POSTN, PPFIBP1, PPP1R15A, PRAME, PROM1, PRSS23, PTGS2,
PTPRO, PVR, QPRT, RALA, RAMP1, RBMS1, RELB, RFTN1, RGS13, RGS4, RND3, S100A10, S100A11, S100A8, S100A9, SCG2, SEMA3C, SFTPD, SGK1, SH3BGR, SIK1, SIRPA, SLC1A1, SLC2A5, SLC39A8,
SLN, SLPI, SMPX, SNAP25, SNX11, SP100, SPARCL1, SPATA20, SPRED2, SPRR3, STATH, SYT17, TAC1, TACSTD2, TCIM, TCTA, TENT5A, TFPI2, TGFA, THBS2, TIMM22, TIMP3, TIPARP, TMEM100, TMEM41B,
TNFAIP3, TNFSF10, TNNC1, TNNC2, TNNT1, TPD52L1, TSC22D1, TSPAN1, TSPAN8, TUFT1, UCHL1, UCP2, UPK1B, VSIG4, WIPI1, ZIC1, ZNF195, ZNF365, ZYX

Gene set: KCNK5
